Organism: Homo sapiens
Source: Harmonizome dataset LINCS L1000 CMAP Chemical Perturbation Consensus Signatures
Set type: small molecule perturbation
Association: gene-small molecule associations by differential expression of gene following small molecule perturbation
Measurement: gene expression by L1000 assay

Increased expression (201):
ACTA2, RAB2A, ZXDB, NUDT3, AGPS, TLK1, CRLF1, ETNPPL, MED4, ZNF195, ITGB6, EHMT1, TMPRSS4, COL10A1, OLR1, MAPKAP1, COL8A1, METRN, HSP90B2P, ANP32E, COMP, RBM7, FMR1, TM4SF5, CEPT1,
CACNG3, PPP1CA, MTDH, SUGCT, TMEM259, MED6, SF3B4, MDFI, NUP62, SERPINA10, STK25, UBTF, FGFR2, MUC5B, RYK, TOP6BL, ITGB5, SPIN1, SNN, BGN, DEAF1, NIPBL, LOXL1, VAV2, ABCA4,
GSTM1, ONECUT1, AKAP1, GRK2, DLGAP2, SLC1A2, PACS1, MN1, CCDC6, TMOD3, ANAPC15, ARMC6, ESRRA, ZNF22, BAX, CHMP1B, CALCRL, GPX1, CRIP2, SCN3B, CTSD, TACR3, TFF2, TCEA1, CAMKV,
CAMK2A, AZIN1, TOLLIP, MAG, TAF9B, EXOC5, CDC50A, PAQR4, RNH1, RIMBP2, MBD2, NSMF, ACTR1B, AKR1C3, MRPS28, BET1L, USF2, HNRNPC, COX7A1, THBS1, CDK9, GJB3, MYCNOS, ZNF428, PLXNB1,
STX1A, B3GNT2, TBC1D2, PPP1R14B, MRPL19, CBR1, B4GALT7, RGS14, MGAT1, LSM12, PPP1R13L, RGCC, MGAT4B, EPHB6, MCM4, RCC1, COPS5, CD70, CCND1, PRMT1, TBL1XR1, LYPLA1, FANCL, ATP6V1H, RNF139,
ACTL6B, PHF11, TRAM1, RAP1A, LTBP2, AQP5, THUMPD2, VPS72, TREM1, GOLGA2P5, SDC2, S100A14, TDRD3, COL11A1, ADAM15, CCL7, EXTL3, AKAP11, PTBP3, TMED10, POLR1F, CEL, NRAS, ID3, CD82,
NNT, KRT23, STK17B, PEX16, PLEKHF2, SULF1, LMO3, KALRN, PCNA, DYRK1B, GPR68, ASPN, ENC1, GADD45GIP1, SERPINB5, IPO5, MEGF9, EED, GLUD2, PSCA, LRRC75B, PSD4, BORCS8, RNF121, TMEM47,
GSTP1, ABT1, ERH, HNRNPF, ZFPL1, TAGLN, F5, CORT, ZFTRAF1, RPL14, PIDD1, C8G, SLC17A4, DUSP11, MACROH2A2, FSTL3, TXNL1, F2, FEV, RB1, DLGAP5, YJU2, CENPB, SMAD4, IFNGR1,
INHBA

Decreased expression (170):
CNOT2, PIK3CD, TTC19, APP, ADAMTS9, IFT27, UBR4, GALNS, FOXO3, SRGAP3, PIGG, RBM28, IL1B, GNS, KPNA6, CSRNP2, RERE, STK39, UBB, ANKRD11, CNOT1, ZZEF1, STC1, ZC3H12A, CYFIP2,
GTPBP2, RAB36, MTCL1, SLCO4C1, DEFB4A, RAB21, POLR2A, ECHDC2, CERK, GLA, MMP3, CHRDL1, YARS1, MED8, TBC1D30, EP300, ZFC3H1, FAM193A, HECTD4, RAP1B, CCND3, ENTREP3, NDNF, IL12RB2, ATXN2,
TOB2, SELPLG, BEX3, ARMH3, SF3A1, CCNJL, CROCCP2, EZH1, GTPBP1, SNTB2, CLGN, MAST2, DVL2, DEPDC5, TULP3, NKIRAS2, GOLGB1, PIK3IP1, RUBCN, BTRC, MFSD12, PROM1, ANK2, EXOSC10, RHOF,
TBL1X, ACKR1, CTSW, NEMP1, TTC21B, HNRNPA1, ACACA, FGF2, GOLGA3, NUP107, DNMBP, CDK11A, P2RY14, PMP22, PRKCQ, RSPH14, NIBAN1, JUN, TSPYL2, TENT5C, ECI2, ARHGEF2, TTC13, TMEM184B, TRPM3,
BLVRB, SFI1, FMO1, PITPNC1, WBP2, LITAF, EMC1, TRIT1, MLXIP, CBX7, SAFB2, FOSL1, DDX27, NFS1, CD3E, PARK7, NKG7, SNX29, CHST11, DCAF1, FADS1, STRADA, ELMO2, IL7R, SLC24A1,
GRB10, PKDREJ, STAT6, PI4K2A, SYNE1, GON4L, NAV3, NACA4P, NDUFB2-AS1, TMEM131, ATP5F1B, AOC2, HSPA1L, XYLT2, ZCCHC8, TRIM38, THBD, ATP1B1, ITK, ATP6V0A1, HK1, PRKRIP1, LRP4, DDX42, BAG3,
PTGS2, HBEGF, AFF2, FSCN3, MARS1, EPHA7, NAA40, CAMTA2, UPF3B, TCL1B, STK38, CAPRIN2, VAV1, RNF187, VPS11, SPOP, DYRK2, RALGAPB, C2orf42, RTCB

Set: BRD-K67491390
